# BRD-K32648402

Organism: Homo sapiens
Source: Harmonizome dataset LINCS L1000 CMAP Chemical Perturbation Consensus Signatures
Set type: small molecule perturbation
Association: gene-small molecule associations by differential expression of gene following small molecule perturbation
Measurement: gene expression by L1000 assay

Increased expression (46):
CD3E, SHROOM2, GPR22, SLC27A2, PRKCH, CYP4F2, AUH, AQP2, CACFD1, THSD7A, OR7A5, ADCYAP1R1, ATP8A2, CDKL1, CASR, MTARC2, TMEM53, TMEM183A, RAB29, ARHGEF28, CA12, LINC03124, RGN, ATP6V0E1, NOD1,
PARM1, ART4, KSR1, TMPRSS11E, KRT1, LDHA, MTO1, PTGDR2, PAK3, INPP5J, CLEC1A, C1S, CYP4F3, AKR1A1, TMPRSS11D, DPYS, BBOX1, SLC22A8, KYAT1, MYL6, CFI

Decreased expression (36):
- CDC45 (cell division cycle 45)
- BRCA1 (BRCA1 DNA repair associated)
- DAAM2 (dishevelled associated activator of morphogenesis 2)
- DYRK2 (dual specificity tyrosine phosphorylation regulated kinase 2)
- DCLRE1C (DNA cross-link repair 1C)
- DYNC2H1 (dynein cytoplasmic 2 heavy chain 1)
- PPP2R3B (protein phosphatase 2 regulatory subunit B''beta)
- ATP1A2 (ATPase Na+/K+ transporting subunit alpha 2)
- CDC25C (cell division cycle 25C)
- MCM10 (minichromosome maintenance 10 replication initiation factor)
- VPS72 (vacuolar protein sorting 72 homolog)
- TRPA1 (transient receptor potential cation channel subfamily A member 1)
- CCT2 (chaperonin containing TCP1 subunit 2)
- NDUFAF5 (NADH:ubiquinone oxidoreductase complex assembly factor 5)
- OIP5 (Opa interacting protein 5)
- HIC2 (HIC ZBTB transcriptional repressor 2)
- ZNF623 (zinc finger protein 623)
- ETV7 (ETS variant transcription factor 7)
- SETMAR (SET and mariner transposase domain methyltransferase)
- TARBP1 (tRNA guanosine 2 -O-methyltransferase TARBP1)
- NUP107 (nucleoporin 107)
- VEZF1 (vascular endothelial zinc finger 1)
- AMPD1 (adenosine monophosphate deaminase 1)
- KHSRP (KH-type splicing regulatory protein)
- TRAIP (TRAF interacting protein)
- LMNA (lamin A/C)
- MICALL2 (MICAL like 2)
- COL5A3 (collagen type V alpha 3 chain)
- TNNT3 (troponin T3, fast skeletal type)
- CENPM (centromere protein M)
- PYGM (glycogen phosphorylase, muscle associated)
- TBC1D12 (TBC1 domain family member 12)
- CHD1L (chromodomain helicase DNA binding protein 1 like)
- POF1B (POF1B actin binding protein)
- SCGB1D1 (secretoglobin family 1D member 1)
- PFKFB3 (6-phosphofructo-2-kinase/fructose-2,6-biphosphatase 3)
